# NN-Dimethylformamide-1400 mg/kg in Saline-Rat-Spleen-5d

Organism: Rattus norvegicus
Source: Enrichr library DrugMatrix
Set type: genes differentially expressed in rat or human cells and tissues after a compound
Resource: https://ntp.niehs.nih.gov/drugmatrix/

Up-regulated or higher (295):
Kcna2, Gpx3, Gatad2b, Cd74, Rrp7a, Apoe, Asgr2, Rai14, Ddx24, Gna15, Aif1, Cd40, Ccl5, Pcsk7, Laptm5, Timm23, Zfp36, Usp18, Abi1, Dohh, Ldhal1, Enc1, Cnot7, RGD1561181, Asxl1,
Glul, Snx5, Ppm1f, Ampd2, Rhoc, Nxph4, Acsl4, Trnt1, Atp1a3, Myo9a, Prap1, Polr1h, Adra1b, Cebpd, C1qbp, Mfge8, Vdr, Ppp3ca, Cp, C1h9orf40, Alpk3, LOC641523, Iqgap3, Smim14, Mgat1,
Eif4ebp1, Pip4k2a, Bst1, Lage3, Haao, Arl5c, Dynll1, Tnf, P2rx2, Lrba, Id3, Usp2, RT1-DMa, Prdx1, Isca2, Lypla2, LOC690257, Mbd3, Gzma, Sptbn1, Setd1a, Rpl32, Cisd1, Lgals3, Dpm2,
Anapc2, Psma6, Cd63, Pip5k1c, Pla1a, Map4k3, Agxt2, Arid2, Stat3, Lat, Shank3, Septin5, Vamp2, Hspa5, Emc6, Sox18, Rnase4, Nfkb1, Id2, Il2rb, Grsf1, Sars1, Arhgap8, Hrk, Exoc3l4,
Srrm2, Fcgrt, Gdi2, Dusp2, Folr1, C1qc, Faap24, Dpf1, Polr2i, Papss1, Exosc2, Nek7, Inpp5b, Tgfbr1, Rps10, Slc28a1, Gap43, Mrpl52, Ibsp, Serpina3m, Serpini2, Ccng1, Psmd3, Zfp36l1, Abhd8,
Stt3b, Zranb3, Mgp, Mgat3, Hmox1, Cdc42, Bltp1, Ebf1, Nptxr, Abi3bp, Pklr, Lrg1, Slc4a1, Capn15, Nrbp1, Leng9, Tnfsf12, Jun, Rps3a, Dalrd3, C1qb, Cxcl16, Ncoa3, Ppp4r3a, Abtb2,
Rpl21, Mrps5, Pola2, Rps17, Hrg, Echdc2, Pkib, Inhbe, Vcam1, Ndufb11, Tnfrsf11b, Dbndd2, B3gnt7, Zc3h15-ps3, Psmd11, Alox15, Ptpn6, Il6, Or7a38e, Prpsap2, Marcks, Odc1, Gpha2, Rpl39, Pkd2,
Tuba1b, Dyrk2, Mtus1, Cxcl11, Adra1d, Smad5, Dapk1, Slc7a7, Tpsb2, Spon2, Sert1, Sit1, Hal, Cd14, Fmnl3, Cndp1, Neu2, Rpl35a, Gsta2, Orm1, Tagln, Rps11, Fundc1, Slc6a18, Capn9,
Shmt2, C9h2orf69, Scn4a, Shisa5, Sod2, Pld2, Vamp4, Rheb, Akr1b1, Snn, Cyp1a1, Slc7a6, Mmp2, Cxhxorf38, Junb, Slc48a1, Tmem176a, Katnbl1, Arf4, Cxcl1, Efnb3, Bud23, Asic3, Acta1, Ceacam9,
Serbp1, Eif2s2, Psme1, Pcmtd2, Gldc, Baat, Vipr1, Glod5, Rps5, Cad, S100b, Bzw2, Creb1, Ptpn7, Sap30bp, Gsta3, Sstr2, Bin1, Tsc22d3, Pgam1, Cr1l, Fkbp1a, Nme2, Foxn3, Stap1,
Rras2, Jkamp, Ccl2, Hfe, Zfp787, Ly86, Olr1, Chst10, Kti12, Vps51, Stip1, Slk, Arl8b, Ubl3, Taldo1, Serpinb9, Serpina3n, Mif, Muc17, Sh2b1, Blzf1, Gss, Hif1a, Efr3a, Glmp,
Thpol1, Mag, Procr, Stx1b, RT1-Da, Zfp36l2, Cyp2c22, Tmed7, Rps8, Foxa3, Cxcl10, Foxm1, Tpt1, Banf1, Tln2, RGD1563521, Ghdc, Akap4, Marchf9, Slc40a1

Down-regulated or lower (305):
Abcb10 Abtb1 Acaa2 Acta2 Acyp1 Adora3 Ahcy Akr1a1 Akt2 Alad Alas2 Als2cl Amfr Amy2-ps2 Anapc5 Anp32e Apeh Apobec1 Arf5 Arhgap11a Arhgdib Arrdc1 Atg101 Atosb Atp5f1a
Atp5mc3 Babam2 Bcas2 Bnip3l Bpgm Btf3 Btg2 C17h6orf62-ps1 Ca2 Calm3 Ccl6 Ccna2 Cd37 Cdc45 Cdca8 Cdk1 Cdkn2c Cdr2 Cela1 Cenpt Cfl1 Chd4 Ckap5 Clec4a3 Clic5
Clps Clta Cmpk1 Cnn2 Cnot8 Cnppd1 Coa5 Copa Copz1 Cox7a2l Cox7b Cpa1 Cpb1 Cpeb4 Csde1 Ctbp1 Ctla2a Ctrl Cxcl12 Cxxc5 Dazap1 Dek Dennd5a Dhrs1 Dhrs11
Dlgap5 Dnajc9 Dnase1l3 Dnpep Dusp7 Dut Eif3h ELA2 Eln Emb Etnk1 Ets1 Ewsr1 F5 Fam111a Fam117a Fam120a Fam89b Fbln5 Fcna Fech Fen1 Flna Fmnl1 Fth1
Furin Gadd45a Gata1 Gclm Gda Gnb1 Gp2 Guk1 Gypc H2ax H2az2 Haus4 Hbs1l Hck Hdac1 Hemgn Hipk1 Hk1 Hmbs Hmgb2 Hmgn1 Hmgn3 Hnrnpf Hnrnpk Hsbp1
Hspa8 Ifrd2 Il16 Il2rg Incenp Ip6k1 Isca1 Itm2c Jchain Kdelr1 Kel Kgd4 Kifc1 Pnp Lamp1 Larp4b Lcp1 Lgals1 Lgals3bp Lig1 LOC100125365 LOC100910973 LOC120101643 LOC120102456 LOC366772
LOC685020 LOC685548 Lsp1 Ltbp4 Lyl1 Lyz2 Mau2 Mbtps1 Mcm5 Minpp1 Mki67 Mkrn1 Mmp14 Mpp1 Mpst Mrpl28 Mrps12 Mxd4 Myadm Mybl2 Myh9 Myo9b Nap1l4 Ncapd2 Ncaph2
Ndufb8 Ndufs7 Nedd4l Nfe2 Nlgn2 Nop53 Npy Nrep Nsmaf Nudt16l1 Nudt21 Nup210 Nup93 Nxt1 Ostf1 Oxa1l Pabir1 Pan3 Pck2 Pcolce Pdia3 Pecr Pgap6 Pik3cd Pla2g1b
Plac8 Pnrc2 Popdc2 Prc1 Prdx2 Prex1 Prg2 Prph Prr13 Ptcd3 Ptpn11 Pts Pycard Rack1 Rasa3 Rassf5 Rbm3 Rexo2 Rfc3 RGD1564906 Rhog Rnf10 Rnpep Rnps1 Rpl10
Rpl10a Rpl12 Rpl29 Rpl6 Rps15 Rps20 Rps7-ps20 Rpsa Rrm1 Rsad2 RT1-DMb S100a4 S100a9 Samm50 Sdcbp Sdf2l1 Sdhb Secisbp2l Selenop Septin1 Serf2 Skap2 Slc7a12 Slpi Sltm
Snw1 Snx2 Snx3 Sparc Spc24 Srd5a3 Srsf5 St3gal5 Stk10 Stk38 Stmn1 Stmp1 Stradb Sumo3 Supt16h Swi5 Sycn Syk Tacc3 Tacr1 Tagln2 Tardbp Tfrc Thada Tln1
Tmcc2 Tmem14c Tmem50a Tmpo Tns1 Trak2 Trim28 Tspan3 Tubb4b Tubb5 Txnip Uba2 Ube2b Ubr7 Ucp2 Uhrf2 Unc93b1 Urod Usp7 Vdac3 Vim Wbp2 Wipf1 Xpo1 Xpo7
Ypel4 Ythdf1 Ywhah Zfp219 Zg16
